Organism: Mus musculus
Source: Enrichr library Microbe Perturbations from GEO
Set type: genes differentially expressed after infection
Resource: http://www.ncbi.nlm.nih.gov/geo/

Up-regulated or higher (348):
Gapdh, Pfn1, Arpc3, Ddx39a, Bud31, Serpina3g, Rhag, Mif, Ubac1, Eif5a, Psmb9, C1qbp, Sec61g, Alyref, Creld2, Igkv6-23, Ube2c, Uqcrfs1, Igkv12-46, Pabpc4, Ighm, Ybx1, Vdac1, Ccna2, Wfdc21,
Pdia3, Tgtp1, Birc5, Tent5c, Tipin, Trgv3, Hp, Tubb5, Atp5pd, Rpa1, Ighg3, Pclaf, Fth1, Ndufc2, Gm6788, Cox8a, Xpnpep1, Cyc1, Atp5f1c, Fbl, Hmgb3, Psmc3, Rhd, Tcp1, Nme1,
Taldo1, Psmb5, Lgals9, Gstm5, Ca2, Ybx3, Tpi1, Acsl5, Psmd2, Nudt21, S100a11, S100a9, Trim10, Mthfd1, Tal1, S100a8, Ppm1g, Bsg, Pbk, Hax1, Lyz2, Dek, Rbbp7, Mmp8, Tk1,
Slc16a1, Eif4a1, Hmbs, Ifitm6, Abcb4, Hspd1, Gm12508, Slbp, Lsm3, Cdc6, Pnp2, Mdh2, Lyz1, Nhp2, Atp5mc3, Igkv8-30, Timm23, Cox5a, Alox5ap, Slc25a5, Psmb4, Rexo2, Gata1, Dynll1, Calr,
Metap2, Odc1, Fen1, Pigq, Eno1b, Phf10, Mcm2, Ighg, Atp5f1a, Hsp90ab1, Smc2, Banf1, Mpo, Vcp, Top2a, Gm10709, Pcna, Ngp, H2ac23, Anxa1, Mad2l1, Mki67, Hmgb1, Pglyrp1, Slc4a1,
Uqcrb, Ppib, Psmb3, Eif3b, Cdk2ap1, Slc25a37, Hprt1, Gm13430, Ifi47, Pomp, Prdx6, Mcm7, Ermap, Alad, Ly6a, Ly6c1, Impdh2, Tuba1b, C3, Prdx5, Creg1, Ccl5, Atp5me, Snrpb, Ube2s,
Tmem14c, Psma5, Cd7, Gm16374, Nop10, Isg20, Nutf2, Ctsb, Igtp, Tma7, Snrpg, Pnp, Nucleolin, Snx3, Atp5f1b, Prtn3, Ccnb2, Prmt1, Psmc2, Tuba4a, Cdk1, Rsad2, Ywhah, Ltf, Slpi,
Cks1b, Iglv1, Manf, Rab5if, Polr2l, Rbm3, Ssrp1, Arln, Cdc20, Naca, Elane, Ctse, Psma7, Cd24a, Morf4l2, Ndufb7, Ahsp, Blvrb, Cox6c, Gypa, LOC100504949, Atp5pb, Rpn1, GM6453, Hemgn,
Atp5mf, Erh, Aldh1a1, Mcm4, Ifrd2, Pgk1, Hnrnpab, Eef1g, Hars1, Gpx4, Sumo2, Gpx1, Atp6v0c, Bex3, Phb2, Prdx2, Lgals3, Snu13, Hmgn2-ps1, Cct5, Cdk4, Ppia, Asns, Uqcr11, Ndufb9,
Etfb, Cct7, Rps27l, Tkt, Gm8225, Esd, Dnmt1, Snrpe, Alas2, Oaz1-ps, Cks2, Asf1b, Ftl1, Hsp90b1, Lig1, Lgals1, Lcn2, Ppa1, Rrm1, Eif3d, Cox6b1, Gm4076, Hspa8, Ighg2b, Spcs1,
Stard10, Prdx3, Gstp1, Cldn13, Tnfaip2, Oaz1, Cd5l, Gclm, Gzmb, Atp5pf, Hnrnpc, Aqp1, Chchd2l2, Cycs, Rrm2, Hbb-b1, Ccnd3, Eif3i, Npm1, Atp5if1, Cct2, Ctsd, Srm, Tfrc, Gm11847,
Pebp1, Cox5b, Anapc5, Phf5a, Eif4h, Vdac2, Ptma, Set, Kpna2, C1qtnf12, Psma2, Rps2, Cenpa, Cct6a, Xbp1, Tfdp1, Rpl7a, H2az1, Rpl28, Coxfa4, Mcm6, Chchd2, Camp, Hspe1, Fech,
Ighg1, Gars1, Rpl24, Snrpd2, Igk-V1, Tmcc2, Mt2, Ran, Uqcrc1, Ndufv2, Klf1, Mcm5, Ifitm3, Casp3, Hba-a2, Hint1, Ca1, Picalm, Fpr2, Psmb7, Hsp90aa1, Eif3k, Atp5mc1, Psmd14, Ncapd2,
Chil3, Csnk2b, Psmb2, Ifitm2, Cox4i1, Ranbp1, Ndufa1, Txn1, Cox6a1, Tcl1b3, Gmnn, Anp32b, Ezh2, Timm13, Kel, Cox7a2, Itgb2, Cd177, Hmgb2, H2ax, Stmn1, Ldha, Jchain

Down-regulated or lower (252):
Tsc22d3, Arhgef1, Uba52, Cd72, Cbfb, Crip1, Rgs14, Ero1a, Retreg1, Rps27rt, Rap1b, Rnf167, LOC630855, Klf2, Dock2, Npc2, H3f5, Ccnl2, Srsf5, Rps6-ps4, Sun2, Ccr7, LOC665506, Iqgap1, Cnn2,
Jund, Rps15a, Pdcd4, Rpl31-ps12, Rpl35a, Ltb, Actb, Stk10, Gimap1, Ptpn18, Rpl17-ps10, Ankrd44, Syk, Ifi209, Myo1g, Cytip, H3f3a, Cox7a2l, Rasa3, Smad4, BC094435, Atp1b3, H3f3b, Gm5805, Trav9d-3,
Serp1, Foxp1, Ptprcap, Rpl13, Cd19, Jak1, Satb1, Arhgef18, Cd52, Eif1, Ighv14-2, Rps24, Mbnl1, Cd74, Lsp1, Rcsd1, Rps4x, Ripor2, Eif4a2, Ets1, Rpl6, Rps13, Stk38, 1200015M12Rik, Prkcb,
Ms4a6b, Dusp2, Il2rg, Gm20559, Macf1, Rpl11, Eef1b2, Rps15, Saraf, Rps8, Rpl26, Ppp1r15a, Cd55, Vpreb3, Rpl17-ps9, Swap70, Gm10268, Rps21, Rps5, Mylip, Rpl23, Rpl27a, Btg1, Morf4l1-ps1, Plekha2,
Rpl34, Selenop, Gm12191, Cnp, Rps16-ps2, Cr2, S1pr4, Rps19, Eef1a1, Nfkbia, H2-Q7, Ms4a4b, Cd37, Hvcn1, Sash3, Igh-VJ558, Rps11, Dgka, Add3, Stk17b, Ddx17, Rasgrp2, Rpl37rt, S100a10, Gramd1a,
LOC381765, Smim14, Rplp2, Rplp1, Neat1, Ephx1, Rpl36, Cd22, Rpl10a, LOC100044627, Ctss, H2-K1, H2-Aa, Arhgdib, H2-Eb1, Rpl3, Rps7, Slfn2, H2-Oa, Cd53, Snx2, Tmsb4x, Evl, Ier2, Gimap6,
Clk1, Dusp1, Lck, Arhgap4, Ifi27l2a, Sell, Rpl21, Ypel3, Rps14, Gm12481, Limd2, Adgre5, Arpc2, Gimap3, Rpl18, Zfp36, H2-Ab1, Rps3, Rplp0, Gimap4, Rpl7, Fos, Ppdpf, Mndal, Rps9,
Ly6d, Bach2, LOC100048552, Rgs2, LOC100503721, Sh3bgrl3, Mycbp2, Ier5, Arpc5l, Nr4a1, Fcer2a, Msn, Mcl1, Gga2, Napsa, Ccnl1, Rpl12, E430024C06RIK, Fau, Rpl37a, Rpl19, Arhgap45, Ptpn6, Dnajc7, Scd1,
Rps28, Junb, Crlf3, Rpl38, Ccm2, Tmsb10, Rbm39, Zfp36l1, Cd2, Ctsh, Ptprc, Rps29, Cotl1, Unc93b1, Coro1a, H2-Ob, Ms4a1, Ubc, Rps3a1, Cd79b, Actr3, Ablim1, Tnfrsf13c, Ly86, S1pr1,
Trim30a, Egr1, Cd79a, Btg2, Rpl9, Txnip, 3930401B19Rik, Psenen, Tnfrsf13b, Shisa5, Blnk, Rpl39, Rps10, Rps27a, Rps18-ps6, Spib, Sf3b1, Ddx5, Csk, Arpc5, Gm10335, Rpl23a, Tpt1, H2-DMb2, Rps23,
Cd3d, Blk

Gene list: Plasmodium chabaudi_mouse_white blood cells (WBCs) from spleen_GDS2524_microbe:191
Study: GDS2524
